Set: BE-69-RD44_10uM
Species: Homo sapiens
Database: Harmonizome dataset NIBR DRUG-seq U2OS MoA Box Gene Expression Profiles
Description: Dose=10uM, 2-[(Cyclopropylsulfonyl)amino]-N-(2-ethoxyphenyl)benzamide, MrgX1 PAM targeting MRGPRX1 (Novartis, 71598556)
Link: https://pubchem.ncbi.nlm.nih.gov/compound/71598556
Set type: drug perturbation
Association: gene-drug perturbation associations by differential expression of gene following drug perturbation
Measurement: gene expression by RNA-seq

Increased expression (16):
RPS15 RHOG LGALS1 CDC20 RPL31 RPL18A VPS28 EIF3C RPS5 SURF1 RPL37A TIMM17A GAPDH COX8A TCOF1 RPL18

Decreased expression (47):
- MLLT6 (MLLT6, PHD finger containing)
- CBFB (core-binding factor subunit beta)
- ZFP36L2 (ZFP36 like 2 zinc finger CCCH-type)
- EIF1 (eukaryotic translation initiation factor 1)
- NUP42 (nucleoporin 42)
- PTPN3 (protein tyrosine phosphatase non-receptor type 3)
- SVIP (small VCP interacting protein)
- DPH2 (diphthamide biosynthesis 2)
- BROX (BRO1 domain and CAAX motif containing)
- EVA1A (eva-1 homolog A, regulator of programmed cell death)
- DENND5B (DENN domain containing 5B)
- TWNK (twinkle mtDNA helicase)
- DZIP1 (DAZ interacting zinc finger protein 1)
- NOAZFP (nucleolar atypical zinc finger)
- BAG3 (BAG cochaperone 3)
- RANBP9 (RAN binding protein 9)
- RTN4 (reticulon 4)
- ZFAND5 (zinc finger AN1-type containing 5)
- SAYSD1 (SAYSVFN motif domain containing 1)
- METTL21A (methyltransferase 21A, HSPA lysine)
- YBX1 (Y-box binding protein 1)
- FARP2 (FERM, ARH/RhoGEF and pleckstrin domain protein 2)
- NFIX (nuclear factor I X)
- ITPRIP (inositol 1,4,5-trisphosphate receptor interacting protein)
- DCAF8 (DDB1 and CUL4 associated factor 8)
- TVP23C-CDRT4 (TVP23C-CDRT4 readthrough)
- UBA2 (ubiquitin like modifier activating enzyme 2)
- MIMS2 (mitochondrial inner membrane structural 2)
- YPEL3 (yippee like 3)
- SUMO1 (small ubiquitin like modifier 1)
- BMP5 (bone morphogenetic protein 5)
- MTDH (metadherin)
- MED7 (mediator complex subunit 7)
- RAN (RAN, member RAS oncogene family)
- RNF5 (ring finger protein 5)
- UNC50 (unc-50 inner nuclear membrane RNA binding protein)
- CNN3 (calponin 3)
- MDC1 (mediator of DNA damage checkpoint 1)
- FTH1 (ferritin heavy chain 1)
- CAV2 (caveolin 2)
- ACLY (ATP citrate lyase)
- HTATSF1 (HIV-1 Tat specific factor 1)
- GNAZ (G protein subunit alpha z)
- FRYL (FRY like transcription coactivator)
- PSAT1 (phosphoserine aminotransferase 1)
- RASSF8 (Ras association domain family member 8)
- PFKP (phosphofructokinase, platelet)
